CPC008 PC3 24H-BRD-K54687541-10.0
Homo sapiens, Enrichr library LINCS L1000 Chem Pert

Set type: genes differentially expressed after treatment with a drug or compound
Resource: https://clue.io/

Up-regulated or higher (75):
RPA1, CAPN9, CEP72, ATP2B2, C11orf71, COCH, PTPN22, EDEM3, PRX, ITPR1, RPL18, LRP3, IGFBP1, ENDOU, CAPG, RFC5, NPR2, SERPINB13, HUS1, NOX4, CEP104, LDB1, GTF2E2, CACNG5, APOE,
TCF12, DYSF, NPEPL1, RREB1, CDKN2D, DCAF11, COX7C, KLK3, TNFRSF11B, LOXL2, AGPAT1, IQCH, NEU2, PROM1, ITPR2, C6orf62, PATJ, PRCP, QKI, LMO4, IL22RA1, ATP6V1C1, ZNF492, IFT81, MELK,
GRK6, TMEM156, UBE2C, ERBB3, NSUN6, DRAM1, ID4, GHR, CD44, REEP4, KDM4A, CALU, HTR5A, EDA2R, ATP5F1D, ATP6V0A1, CCDC59, CNKSR1, ELF5, CACNG4, PPP2R3B, ZFAND5, GTF2F1, PLXNA1, CACNA1I

Down-regulated or lower (72):
MROH9, TPD52L2, PPP1R17, AP3S2, CALCRL, INTS3, COMMD8, DBI, BABAM2, FBN2, AQP5, CRB1, ALMS1, MISP, CD47, CTNS, FGF9, JMJD6, CDKN1C, CYP1A1, EIF2AK1, DUSP26, MYBL2, CTAG2, TRIB1,
ARNT, HACD3, CEP97, ATXN7L1, EGR1, GRIN1, GAST, FN3K, CAPZB, CADM4, TLE1, EIF4EBP1, ZSCAN5A, FN1, ALDH1A2, ARHGAP25, CLIC4, CASP2, BTF3, HPRT1, ACTN4, BLK, CDC34, DUSP7, AMT,
HDAC2, ELF4, E2F4, TP53, FADS1, AKR1A1, FAM120A, SLITRK2, CHIC2, AMZ2, KDM5A, DCAF16, ZNF862, HTRA1, APOBEC1, TNFRSF21, CHRNA2, CALM1, NUP133, GADD45A, ATP6V1D, NRIP1
